# A-CA-04-2009(H1N1)_0Hour_23935999_GSE47960

Organism: Homo sapiens
Source: Harmonizome dataset GEO Signatures of Differentially Expressed Genes for Viral Infections
Set type: virus perturbation
Association: gene-virus associations by differential expression of gene following viral infection
Measurement: gene expression by microarray

Increased expression (300):
MRPL23, IRF6, PPP4R4, BAG5, LOC100506100, SLC25A38, POTEM, GATD3, CRK, WDR45, THTPA, ZBTB7B, EIF2D, BCAT2, NCDN, AKIRIN1, PABIR1, C1RL, ELOVL1, CORO1B, MTAP, BMAL1, ZNF823, ZDHHC12, SDHAF1,
LDAF1, LRP10, TRIM11, TIMM17B, TRAPPC1, RPL23AP82, C16orf86, ZNF57, TOR4A, AKT1, ABCC10, NR1D1, LOC285074, ITPRIP, SLC25A26, USP35, PTPRH, NMT1, TMED10P1, ABHD12, EMG1, SCYL1, ALDH16A1, MGRN1, MOB3A,
FZR1, JUP, TPM4, PITX1, PSMD3, PHF23, PHACTR4, CMC2, GOLGA2, VCX, LRSAM1, ZNF526, TADA2B, TMEM186, FUT5, ZNF414, PHC2, DCP1A, DIPK1B, FARSA, CD68, SHPK, SNX12, EGLN3, ZDHHC24,
CAPN1, CBLC, FKBP9, DCTN1, AKIRIN2, ZNF787, SELENON, LY6G5C, GCFC2, PGAP6, ZNF567, HLA-DOB, ABHD11, MAP3K11, ST8SIA5, NDUFA3, DTX2, ZNF646, CIZ1, ARL6IP4, ZNF850, CHMP1A, C9orf78, POLE3, CDK18,
PRSS8, YWHAE, ZSWIM7, RCL1, ZDHHC7, RC3H2, ARHGEF37, ABHD4, GORASP2, MRPL53, BBC3, CARD19, CRYBB2, GPI, FAM222B, STK11, SLC35E3, IFNAR1, MIR23AHG, PELI3, FIS1, NDRG1, NRL, MKNK2, HSPA13,
RPL36AP40, MRPS18B, SDC4, RHNO1, SPRING1, KPNB1, DTNB, NDEL1, CHST12, ARF3, PRX, TRAPPC6A, ELL, SLC50A1, RREB1, HM13, ERGIC1, GTF3C4, RNF181, KIFC3, GUSBP15, YIPF2, EIF6, MBOAT7, KDELR2,
GALE, NFKBIE, FUT3, ARHGEF5, TESC, CD63, SEC13, UQCRC1, RHOF, AKR1A1, AQP10, SLC3A2, LLGL2, CRB3, WDR1, INF2, CCDC134, ST7-AS1, ZNF212, H6PD, WSB1, IREB2, VCX3A, FRAT2, ZNF555,
PGBDF, CDK16, KLHL25, COX8A, KLHL36, TMEM41A, COX6B2, PCSK7, PCGF6, DDT, SLC6A10P, OGFOD3, SLC16A2, METTL26, PPP1R18, LYSMD1, NECTIN2, ORAI3, RRAS, PI4KB, MT1H, PFN1, SDF4, RP9, SUMF2,
ADAM17, CLPTM1L, KIAA2013, B3GALT4, ATP5F1D, ZC3H10, PIAS2, CCDC86, FGFBP3, HRAS, ARHGAP5-AS1, SPAG7, C15orf40, EIF3I, ZNF709, UBE2R2, SEMA4B, CDH26, PRELID1, TELO2, AIP, ATOSB, ZNF490, UBE2M, SLFN11,
RBM42, CTDNEP1, AMIGO3, SENP5, CORO2A, GMPPB, STAG3, ZNF425, FOXK2, WDR83OS, SLC6A8, CHLSN, VAPB, STK10, MAPK7, LEMD2, ZNF174, GAMT, LOC100288911, SYNGR3, LOC100505771, ARL2, CLN3, BCL2L1, ZNF8,
TLCD3A, ARLN, RHBDD2, LTO1, TEX264, TIMM23, NFASC, RRAGC, CSNK2A1, SGPP2, LOC100506098, BYSL, TMEM120A, OSR2, MYL7, LYPLAL1, ATP5F1B, MFHAS1, PTRHD1, SPHK2, TMEM25, MAPK14, DDIT4, QRSL1, SNRPB,
ACO2, GGACT, CAPN5, MRPL40, IMMP1L, GET4, LOC284837, MGAT1, FASTK, TAPBPL, AP5Z1, RASSF7, UBE2MP1, MDFI, RAB25, TRAF2, EIF1AD, CRIPT, RCC1L, ERF, ZBTB34, BRD9, ZNF766, ARFIP2, LINC01559

Decreased expression (300):
SOBP, TFCP2L1, CCDC25, HEATR6, GDI2, PPIP5K2, INO80E, NUP107, GPATCH8, AP3M1, STXBP5, PDCD2, PNPLA4, LTV1, NAMPT, TMEM88, TRIM22, TRAM2, UTP14A, TEPSIN, TUT7, NCAPD3, DDX60, MOCS2, CCDC14,
CASC3, KHDRBS1, DMPK, ATXN2L, NCOA5, RBM19, CRBN, WASHC1, LPGAT1, KLHL9, ZMYM1, ZNF16, ZSWIM1, NOL10, UBXN4, TMEM43, RRP15, CPT1B, CXCR4, PLEKHM3, TIMELESS, RBP5, PIGL, EPHA4, EXOC3,
CCNL1, SLC60A2, HLA-G, NSL1, H2AZ2, SLC25A25, IRS2, SCN9A, GCN1, CEP192, B3GLCT, CEP76, TERF1, SAMD9L, ZNF780A, LOC100507217, ICA1, MFF, FBXL4, MLLT10, UBE2D1, NCBP1, KATNBL1, NXF1, ZNF462,
RIC3, AASDH, CSTF1, CLCN3, LIMA1, SLC25A13, SLC44A1, RYBP, LOC202025, SETD6, DPH5, RPF1, TRIM45, CAPN3, ZNF266, SLC5A1, POU2F1, NCOA6, TIA1, RO60, GOLGA1, FBXO9, PRR14, ZC3H11A, G3BP2,
RECQL, STXBP3, METTL3, NUDCD1, NBPF1, COG6, KCTD9, METTL14, ZNF692, UBR1, BBX, LUC7L2, NFIL3, MFN2, RBM18, SRP9, PRP4K, FGFR1OP2, PPP1CC, RABEPK, DCUN1D1, FAM114A2, FAF2, DLAT, GOLGA6A,
CCT6A2P, ABCC5, ANKRD27, SETX, RBM5, ORC5, ZNF783, CTSC, PRMT6, ARHGEF11, GUSBP4, UVSSA, FAM156A, VPS41, LUC7L3, NOM1, INTS6, LARS2, SCO2, DDX28, ZNF577, ATP23, CTCF, GOLM2, NUDT9,
NBPF3, FCSK, ZNF268, DMTF1, DNAJC3, MIOS, SYTL4, BRPF3, DIS3L2, NUP205, IDE, OXR1, DGCR8, RAB24, LOC155060, OFD1, CEMP1, ARNT, LMBR1, AP1AR, RABIF, RALGAPA2, CD109, STIM2, ZDHHC4,
GLOD4, KLF10, TSEN15, CWC25, ZNF700, CEP68, HERC2, MUS81, HMGN1, SRSF7, FOSB, CDK13, MIR29B2CHG, NAV1, SLMAP, DLG5, HUS1B, GNB1L, RAP1B, ABCB7, LOC389705, DERA, DSN1, TFEB, MAGI3,
C6orf62, SON, SLC25A27, TNRC6B, UBXN2B, ANAPC7, ALG6, ANKIB1, MXRA5, GUF1, EGLN1, FAM76B, ZNF706, SPIN2B, ZMAT2, DIPK2A, TTC17, CELF6, GSTCD, CA3, DDX52, DNAJC19, RBM17, SPAST, IKBKB,
EMC1, PDE5A, HAUS6, SGMS1, GTPBP8, NPR2, SRSF10, FAM13B, EHF, SMC2, ULK3, NOLC1, NLGN4Y, NSD1, FBXO5, KLF3, AFG3L1P, GTF2A1, MTRR, LCMT2, ALG10, PDE4D, MICAL2, GOLGA8F, WASHC3,
PNPLA7, STK11IP, GPHRB, ANKRD17, GPCPD1, EGR2, BMI1, STT3B, MRPS35, CCDC144BP, ARL14EP, SUGP2, ZNF518A, RCOR1, COX10, NBPF14, BCL2L11, FLJ32255, ACSL5, CYB5R1, CILK1, MPP3, SLX4, CEP95, SYNCRIP,
PDS5A, ALG9, NAPG, UBE2K, RBM8A, PNISR, RIN2, QSER1, ZMYND11, RFC4, MYH7, TCF12, IKZF2, GRHL2, ZBTB2, DHODH, LYPLA1, IRF2BP2, GPBP1L1, MLLT3, USP32P1, AP1G1, MADD, PTGER4, CA12

Study: GSE47960
Link: http://www.ncbi.nlm.nih.gov/geo/query/acc.cgi?acc=GSE47960
